Gene list: GABBR1 knockdown 96h HT29
Species: Homo sapiens
Database: Enrichr library L1000 Kinase and GPCR Perturbations
Set type: genes differentially expressed after knockdown, knockout, mutation or overexpression of the named gene
Resource: https://clue.io/

Up-regulated or higher (300):
MTMR10, NSFL1C, GRIP1, CSNK2A1, HOXD9, P3H1, PCGF1, TAC3, SYT12, IFT56, KRT9, SEMA7A, FOXA1, IL9, SLC2A4, IFIH1, GAN, GRAMD1C, RAP1GAP, IL15, GGPS1, TBC1D12, ORM1, GPR20, GFER,
MYO1C, UBXN6, MC2R, TTLL12, GPNMB, HAUS2, SH2D3C, TCTN1, CFAP45, NUDT13, RHBDD3, SPR, PCDHGA9, PKP3, IFNA10, GNAT3, C6orf15, DDO, SERPINA4, KDM4B, BBOF1, KIF5C, SOAT2, EPN3, PRKN,
TAF4, CLTA, SSX3, ING4, BCAS1, TUBG2, NEUROG3, CYRIB, GFRA2, C3orf36, DMAC2, PSME2, LOC729164, HLX, SSX7, CYLC1, TRPV5, MEPE, RPS8, S1PR4, SLC25A1, PCDHB1, RUBCN, TARBP2, PPCS,
NDUFA7, GSTA3, ZSCAN32, KIR3DL3, HTR6, KLRK1, SLC6A5, SOX30, TNR, DAB1, SP110, PDCD6, VPS50, CLCN7, MRPL44, C14orf93, ITGB3BP, KIAA0509, IFT20, SERPIND1, UBE2W, RPL24, MADCAM1, ZNF35, H2BC13,
HARS2, CFAP74, DUS2, GABARAPL3, FOXJ1, FLJ20712, NFKB2, BRD4, RGS9, LIPE, MYCL, CRYBB2P1, PMFBP1, KRT83, KCTD7, RIOK3, SLC38A12, KRT38, ZSWIM1, MRPL48, MCOLN3, MRM1, TAS2R16, ATG10, MAP2K5,
ULBP1, PEX5, RRP8, SATB2, REXO4, TAF9, DKFZP434A062, KRTAP5-9, EIF3H, ASTE1, GAST, RAPGEF1, TRGV5, PKD1L1-AS1, PFKFB2, ERLIN2, ABCA7, BLK, TMED9, RPGR, BCAM, GNB1L, ART1, ACAD10, HTRA2,
PHF20, LINC01587, HRH2, ENO1, ZNF287, LTB4R2, RNF121, USP25, CLCN1, PLEKHF1, SYNJ2, NUDCD3, TCF20, NDST3, MYL12A, CAB39L, SLC10A1, KIR2DL1, GMPPA, TAPBP, SHARPIN, ADGRG3, CCR8, ATP7A, CACNA1I,
ZKSCAN3, CELSR3, HOXB7, LTA, SLC25A30, MAG, RAB27B, SPMAP2, KCNJ5, TPT1P8, PRR3, RCE1, CPQ, SIX1, MOB3B, TRIM17, CCT2, AHSA1, PDGFB, LINC01565, WDR55, GPR50, FOXD2, CNPY3, NR6A1,
UAP1L1, CUL5, IFNA4, STAM2, HLCS, YIF1B, SCRN3, CCL16, AMBRA1, CHTOP, MEX3D, IFNA17, SUCLA2, SEMA4F, CLCNKB, TWNK, RAB2A, SPART, FXR1, ZSCAN9, PAOX, KCND1, RGS3, NCS1, HEXA,
TLR6, PLD2, NKX2-5, CCDC30, HADH, CACTIN, ZNF701, LRCH3, RGS16, DVL2, HECTD3, FGF21, NPAS2, EDA, DNAH6, NYX, KLK14, SLC16A10, PDE1B, SMIM2, CHRNE, ERG, H3C6, EBNA1BP2, BTNL3,
KRT16, CR1, USP47, SNX2, SMYD5, MAP2, ALOX12B, IL5RA, CLIC2, EXOSC5, ADRA2B, TBC1D29P, PTGER1, TUBB1, ARMC7, PPFIBP2, TKFC, CSNK1G1, PDXK, INPPL1, HEPH, SLC9A5, PKDREJ, CFHR2, MTMR8,
ETV3, PLEC, FYN, SAP30L-AS1, S100G, CXCR1, RRH, DYNLT3, APOL3, PHACTR4, LRRC37BP1, B4GALT7, HGH1, KIFC3, VPS37B, ZNF335, AGAP2, ARR3, SULT2A1, WHR1, LAMB2, CFP, TCOF1, PFKL, ENTPD2

Down-regulated or lower (300):
DCAF13, DLK2, TMOD2, LBX1, SOX14, CPLX2, LOC100128640, H2BC11, ATF5, OCLM, F2RL3, FOXL1, HCFC1, RBM15B, LRRC14, DTL, POLR2J4, RAD51C, MAD2L1, ESYT1, LOC100130331, POPDC2, ANKRD34C, FBXW4, NGDN,
H2AZ1, CROCCP2, SLC66A3, TAF7L, NDUFB2, EVI5, NR2F6, CD3G, SIGMAR1, PPIA, STRAP, PRR14, ARL3, HIVEP1, PPP1R3D, DLX4, FAM174B, SERTAD2, PDX1, ATP5PF, HAUS3, NEK1, WSCD1, DUX4L8, PTS,
AGER, PFAS, ZZEF1, SPTBN1, LSM5, CDCA3, OTUD4, COXFA4, MT1G, PHF2, ANKRD36BP2, TRIP13, SNHG20, RNPS1, STK25, PARD6A, CARD9, ACTR8, IDUA, WDCP, ERC2-IT1, MOCS1, CD63, OSGEP, TM7SF3,
ZKSCAN5, ZFP37, PPP2R5A, BACE1, RIPOR1, MAP3K12, TLE2, ONECUT2, GPR27, CCAR2, UBE2I, SLC7A10, ADRA1A, STEEP1, CPEB3, NR2C1, MTMR9, NOP14-AS1, SCAMP1, CDC5L, RNASEH1, ELP5, ELF2, CDH6, LCOR,
THRA, EMC3, CDK13, TAF13, COPS7B, DPY19L1P1, GFOD3P, MTNAP1, ESRRB, ZNF460, PAX1, TMEM50A, RPL19, IREB2, IL19, NEMP1, ADORA1, ADAMTSL2, GIT2, PNLIP, RRN3, TPCN1, BABAM1, LMCD1, CCN1,
TBR1, ADGRG1, SMAD6, ZW10, HARS1, MBL1P, RPA2, HPGD, KRT84, LHCGR, TRPC3, PDPR, CALU, ZNF688, CTDSP2, CDK10, MAST4, ADCY9, RIF1, ZBTB6, STUB1, CGRRF1, TUBGCP5, KIN, ABHD18,
SUZ12, ADIPOR2, SNRPA1, AQR, NUS1P3, LSM14A, USP49, FUBP3, GBX2, P2RX7, DERA, CORIN, MRM2, RPS3, HES2, CCDC181, IDH3G, APBB1, H2BC15, S100A5, TNNI3K, GTPBP4, LRTM1, LOC100130741, PRMT2,
FAM131B, KIF11, MFGE8, PCDHA2, TEX10, MTNR1B, GRIN2C, DKK2, NGFR, TNFRSF9, DCLRE1B, PPP2CB, ADRM1, L2HGDH, BRCA2, FCN3, GRK4, ELK4, TMEM115, PSME3, TFPI2, CRYGC, ADSS2, KCNK10, POLR2I,
PGK2, RPL10, NRXN1, IPO4, KLHL11, HIP1, NEDD4L, TMEM8B, TRRAP, EPHA5, MEG3, RGS12, GZMA, LOC100287483, SOX5, ADPRH, ADRB1, SLC35F5, EID1, DGKZ, ATP2A2, TCERG1, TAPBPL, NCAPD3, DMXL1,
PI4KB, ANKRD7, MAGEB4, RUFY3, EXOG, RINT1, ICMT, KIR3DX1, SLC35B1, TBC1D22B, CCDC33, SLC9A7, SLC26A4, SPATA1, PLOD2, PCDHA5, YES1, DGKQ, FGF7, SDF4, NDUFAF1, PBRM1, ACAD8, MT1HL1, UBA2,
NDUFV2, NUP160, YWHAQ, SREK1IP1, VHL, BAIAP2, ADCY1, NSD2, ABO, PKD2L2, NIN, RFXAP, NRCAM, C9ORF38, GPSM3, NPY2R, PPP6R2, ZKSCAN1, DENND4B, CYB5R4, SH3PXD2A, GRIK1, SPATA31C2, ZPR1P1, SCAND2P,
CLEC4M, RAB40A, HIPK3, USP13, CNIH4, NDUFC2, CLMN, PIGF, CYP2R1, CDCP1, GABPB1-IT1, JMJD1C, NR2C2, MTMR1, TM2D1, ARHGAP45, GNAI2, GTF2A1, TPT1, TAFAZZIN, OR3A2, WTAP, BLOC1S1, ZCCHC4, IL3
